Organism: Homo sapiens
Source: Enrichr library Old CMAP
Set type: genes differentially expressed after treatment with a drug or compound
Resource: http://www.broadinstitute.org/cmap/

Up-regulated or higher (100):
- ACP3 (acid phosphatase 3)
- ADRA1D (adrenoceptor alpha 1D)
- AHSP (alpha hemoglobin stabilizing protein)
- APOBEC2 (apolipoprotein B mRNA editing enzyme catalytic subunit 2)
- APOE (apolipoprotein E)
- ARHGAP4 (Rho GTPase activating protein 4)
- ASIC1 (acid sensing ion channel subunit 1)
- BCL2L10 (BCL2 like 10)
- BUB1 (BUB1 mitotic checkpoint serine/threonine kinase)
- CACNA2D1 (calcium voltage-gated channel auxiliary subunit alpha2delta 1)
- CCL19 (C-C motif chemokine ligand 19)
- CCN2 (cellular communication network factor 2)
- CD36 (CD36 molecule (CD36 blood group))
- CLTC (clathrin heavy chain)
- CNTN1 (contactin 1)
- CRHR1 (corticotropin releasing hormone receptor 1)
- CYLC1 (cylicin 1)
- DCBLD2 (discoidin, CUB and LCCL domain containing 2)
- DCN (decorin)
- DMRT1 (doublesex and mab-3 related transcription factor 1)
- DNAI7 (dynein axonemal intermediate chain 7)
- DYRK1A (dual specificity tyrosine phosphorylation regulated kinase 1A)
- ECPAS (Ecm29 proteasome adaptor and scaffold)
- EPB41L4A-DT (EPB41L4A divergent transcript)
- ERG28 (ergosterol biosynthesis 28 homolog)
- FEZ1 (fasciculation and elongation protein zeta 1)
- GGA1 (golgi associated, gamma adaptin ear containing, ARF binding protein 1)
- GLRA2 (glycine receptor alpha 2)
- GRIK5 (glutamate ionotropic receptor kainate type subunit 5)
- GTPBP1 (GTP binding protein 1)
- H4C5 (H4 clustered histone 5)
- HAMP (hepcidin antimicrobial peptide)
- HCAR3 (hydroxycarboxylic acid receptor 3)
- HDLBP (high density lipoprotein binding protein)
- HIP1 (huntingtin interacting protein 1)
- HOXD11 (homeobox D11)
- ICAM4 (intercellular adhesion molecule 4 (Landsteiner-Wiener blood group))
- IFI44 (interferon induced protein 44)
- IFIT1 (interferon induced protein with tetratricopeptide repeats 1)
- IL2RB (interleukin 2 receptor subunit beta)
- ISG20L2 (interferon stimulated exonuclease gene 20 like 2)
- KCNQ2 (potassium voltage-gated channel subfamily Q member 2)
- KRT8 (keratin 8)
- LCOR (ligand dependent nuclear receptor corepressor)
- LINC00260 (long independently transcribed non-coding RNA 260)
- MAGEC2 (MAGE family member C2)
- MAPK11 (mitogen-activated protein kinase 11)
- MDM2 (MDM2 proto-oncogene)
- MID1 (midline 1)
- MMP11 (matrix metallopeptidase 11)
- MYL4 (myosin light chain 4)
- MYO15B (myosin XVB)
- NDUFAF5 (NADH:ubiquinone oxidoreductase complex assembly factor 5)
- NIPAL3 (NIPA like domain containing 3)
- NMRK2 (nicotinamide riboside kinase 2)
- NNAT (neuronatin)
- NPAS2 (neuronal PAS domain protein 2)
- NPR3 (natriuretic peptide receptor 3)
- NRF1 (nuclear respiratory factor 1)
- NXPH4 (neurexophilin 4)
- OXCT2 (3-oxoacid CoA-transferase 2)
- PCDHGA3 (protocadherin gamma subfamily A, 3)
- PCDHGB5 (protocadherin gamma subfamily B, 5)
- PFKFB2 (6-phosphofructo-2-kinase/fructose-2,6-biphosphatase 2)
- PHLDB1 (pleckstrin homology like domain family B member 1)
- PML (PML nuclear body scaffold)
- PPFIBP1 (PPFIB scaffold protein 1)
- PRLH (prolactin releasing hormone)
- PURA (purine rich element binding protein A)
- PXDC1 (PX domain containing 1)
- QTGAL (queuosine-tRNA galactosyltransferase)
- RANBP3 (RAN binding protein 3)
- RAPGEF2 (Rap guanine nucleotide exchange factor 2)
- RBM5 (RNA binding motif protein 5)
- RGS12 (regulator of G protein signaling 12)
- RNF5 (ring finger protein 5)
- RPL35A (ribosomal protein L35a)
- RPLP2 (ribosomal protein lateral stalk subunit P2)
- S100A7 (S100 calcium binding protein A7)
- S100A8 (S100 calcium binding protein A8)
- SC5D (sterol-C5-desaturase)
- SCN11A (sodium voltage-gated channel alpha subunit 11)
- SIRT5 (sirtuin 5)
- SKIL (SKI like proto-oncogene)
- SLC1A1 (solute carrier family 1 member 1)
- SLC25A30 (solute carrier family 25 member 30)
- SLC49A3 (solute carrier family 49 member 3)
- SPN (sialophorin)
- SRSF5 (serine and arginine rich splicing factor 5)
- ST6GAL1 (ST6 beta-galactoside alpha-2,6-sialyltransferase 1)
- ST6GALNAC5 (ST6 N-acetylgalactosaminide alpha-2,6-sialyltransferase 5)
- STRN3 (striatin 3)
- SUN1 (Sad1 and UNC84 domain containing 1)
- TCP10L (t-complex 10 like)
- TIMELESS (timeless circadian regulator)
- TMOD1 (tropomodulin 1)
- TRPM8 (transient receptor potential cation channel subfamily M member 8)
- TSC22D3 (TSC22 domain family member 3)
- TTC22 (tetratricopeptide repeat domain 22)
- ZNF442 (zinc finger protein 442)

Down-regulated or lower (100):
SLC9A8 LOC390998 STX1A LPXN PLEKHO1 PHC2 CGA CLBA1 PLEKHF1 GRB7 CXADR GCNT2 MMP2 SAP30L-AS1 POLL HOXC4 RWDD3 SEMA4A HDAC4 FMOD NPFFR1 CACNA1H NKAIN1 MICOS10P1 BTBD8
NAA80 DDIT3 TLN1 DYNC2H1 MTA2 RAB3A NECTIN3 VASH2 GAMT CDK6 TGFBRAP1 SLC44A1 ANP32A-IT1 CHST10 SIRT2 TEP1 BCL9 TRAF2 LOC171220 MAP4K2 CRIP1 TRAIP GSTM2 NPY5R KIF13A
LRRC37A3 RCAN3 CSF1R GFI1 PARP16 SNTA1 HSD17B14 MAP3K3 DBF4B ERCC2 PIM2 UPK2 MUC3A TH H4C4 NFKBIL1 GMPR SOAT2 LOC730101 EXD3 EEF2KMT TNFSF9 CHST8 HDAC5 STRA6
LMO2 HSPA1L GLB1L CCNO CAMK1 ZNF446 CCDC71 FAM131A GRTP1 TMEM53 PODXL2 HPN FBXW4P1 RASAL1 USB1 ARID3B CAPN15 LOC100289109 IDI2-AS1 TCP10L3 ITGA3 MTCP1 SLC46A3 TBC1D19 IRF1

Gene set: chlorambucil-3869
